K562 TOREMIFENE CITRATE 10UM 24H
Homo sapiens, Enrichr library Sciplex Drug Perturbation Signatures 2025

Set type: genes differentially expressed after treatment with a drug or compound
Resource: https://jaspar.elixir.no/

Up-regulated or higher (500):
ABCC1, ABHD18, ABL1, ACAP2, ACBD3, ACD, ACSM3, ACSS2, ACTG1, ACTR2, ADAMTS6, ADAMTSL4, ADCY8, ADNP, AEBP2, AGAP1, AHI1, AIG1, ALDH18A1, ALDOC, ALPK1, ALS2, ANK3, ANKRD27, ANO10,
ANXA11, APBB2, APOE, ARHGAP24, ARHGAP35, ATF5, ATF6, ATG7, ATOSA, ATP11B, ATP2A3, ATP6V0D1, ATP9B, ATXN2, ATXN2L, BAZ1B, BCAS3, BCR, BHLHE40, BLVRB, BNIP3L, BPTF, BRD4, BRIP1, BRWD1,
CACNA1C, CALR, CALU, CANX, CBFA2T2, CCDC32, CCDC91, CD53, CD63, CDH12, CENATAC, CEP192, CEP57, CFH, CHML, CLCN3, CLCN7, CLSTN1, CLTC, CNTROB, COPA, COX6B1, CPAP, CPEB1, CREB3L2,
CRTAP, CTSB, CTSD, CYBRD1, DCLRE1C, DDX50, DEK, DENND4A, DHDDS, DICER1, DLG5, DLGAP5, DMWD, DNAH14, DNAJC10, DNAJC3, DNPEP, DPP8, DSG2, DTNBP1, DYRK1A, ECI1, ELF2, ELK4, ELOF1,
ELP4, EMP3, ENOSF1, ENSA, EP400, EPB41, EPRS1, ERC1, ESD, EXOC4, FAM114A1, FAM178B, FANCC, FAU, FBXL17, FBXL5, FBXO31, FBXO42, FCHSD2, FGD6, FKBP14, FKBP8, FLVCR1, FNDC3B, FOXP1,
FRYL, FTH1, FTL, FYB1, FYCO1, GALK2, GALNT5, GATAD1, GATAD2A, GDNF, GFPT1, GIT2, GLG1, GNAQ, GNGT1, GOLGA2, GOLGA3, GOLGA4, GOSR1, GPC6, GPHN, GRB10, GSR, H1-2, H4C3,
HBE1, HBG1, HDLBP, HECTD4, HELZ2, HERC1, HIC2, HIF1A, HIP1, HM13, HMGCS1, HP1BP3, HSPA9, HSPG2, HUWE1, IARS1, IDH1, IGF2R, ILRUN, INO80, INTS7, IRF2BP2, ITCH, ITGB3BP, ITM2B,
KANK1, KDM1A, KDM2B, KDM4B, KHDC4, KIAA0232, KIAA0513, KIAA1328, KLHDC3, KLHL21, KLHL22, KLHL24, KLHL5, KNTC1, KRT18, LAMP1, LAMP2, LARP1, LASP1, LCORL, LIMK2, LMNA, LNX1, LOC112694756, LONP1,
LPGAT1, LRBA, LRIG1, LRP12, LSM14A, LYN, MAD1L1, MADD, MAN2A1, MAU2, MBOAT2, MCEE, MCU, MDK, MDM4, MED13L, METTL15, MFSD11, MFSD2B, MGST3, MICU1, MIPOL1, MMAB, MMS22L, MOB1B,
MOCOS, MON2, MRPL13, MSH2, MTDH, MTHFR, MTNAP1, MUC5AC, MUSK, MYL4, MZF1, NANS, NAV1, NBAS, NBEAL1, NCKAP1, NCOA1, NCOA4, NDUFS1, NEDD4, NF1, NFAT5, NFE2L2, NFKB1, NIBAN1,
NIPBL, NLRP1, NPEPPS, NPLOC4, NRDC, NSD2, NSD3, NSMAF, NT5DC2, NUCB1, NUCB2, NUDCD3, NUDT3, ORAI2, OSBPL5, OSTC, P2RX1, P4HB, PABPC1, PACSIN2, PANK3, PARD3, PARD3B, PARP4, PAXIP1,
PCDH9, PCMT1, PDE4D, PDS5A, PDXK, PFN1, PHACTR2, PHF20, PHGDH, PHKA1, PIEZO1, PIP4K2A, PJA2, PKN1, PLD3, PLEKHA4, PLEKHA5, PLEKHB2, PLIN3, PNKP, PNPLA8, POTEF, PPHLN1, PPM1H, PPP2R2D,
PPP3CA, PPP6R2, PRAME, PRDX2, PRKCB, PRKN, PRPF40B, PTBP3, PTK2, PTPN12, QPRT, R3HDM2, RAB2A, RAB3GAP1, RAB3GAP2, RABGAP1L, RACK1, RAPGEF2, RARS1, RB1CC1, RESF1, RGS20, RINT1, RNASE3, RNASEH1,
RNF157, RNF213, RNF24, ROBO2, RPL12, RPL13A, RPL15, RPL18A, RPL23, RPL28, RPL30, RPL31, RPL35, RPL37, RPL37A, RPL6, RPL8, RPLP0, RPLP1, RPS15, RPS2, RPS21, RPS23, RPS24, RPS27,
RPS28, RPS5, RPS6KA5, RPS6KC1, RPS9, RTF2, RTN4, SCAF11, SCAI, SCARB2, SCMH1, SCYL1, SCYL2, SEC13, SEC16A, SEC24C, SEC31A, SEC63, SEL1L3, SEPTIN6, SERBP1, SFMBT2, SFTPA2, SH2B1, SH2B3,
SIPA1L1, SKAP2, SLC12A2, SLC17A5, SLC25A1, SLC25A12, SLC25A13, SLC31A1, SLC4A2, SLCO2B1, SMAD2, SMC3, SMURF1, SNX13, SNX29, SNX6, SP3, SPATS2, SPIDR, SPPL3, SQLE, SQSTM1, SRPK2, SSH2, SSR2,
ST3GAL1, ST3GAL3, ST8SIA6, STAG2, STAT5B, STAT6, STAU2, STK24, STK40, STRBP, STX12, STX3, STX6, STX8, STXBP5, STYXL1, SUSD1, SWI5, TANC2, TANGO2, TANK, TAOK1, TAPBP, TAX1BP1, TBK1,
TCF20, TECPR2, TESK2, TET1, TEX10, TFDP2, TFF1, TFPI, TFR2, THOC2, THRAP3, THUMPD2, TLK1, TLN1, TMBIM6, TMED9, TMEM108, TMEM117, TMEM120B, TMEM165, TMEM267, TOP2A, TOP2B, TOX4, TPR,
TRIM25, TRIM56, TRIO, TRPC4AP, TRPM7, TTC7B, TUSC3, TUT4, TXNIP, TXNRD1, UBA52, UBC, UBE2B, UBE4A, UBE4B, UBN2, UQCRC2, USP54, UTRN, VPS13C, VPS13D, VPS26A, VPS53, VWA8, WASHC2C,
WDFY2, WDR27, WIPF2, WSB1, WWP2, XRCC6, XRRA1, XYLB, YARS1, YIPF4, ZBTB20, ZC3H13, ZC3H18, ZC3H7A, ZC3HAV1, ZC3HC1, ZCCHC7, ZEB2, ZHX3, ZKSCAN1, ZNF346, ZNF407, ZNF652, ZNF83, ZYG11B

Down-regulated or lower (499):
TRIM24 NUP188 TMCC1 ADAM10 ENKUR EEIG2 TEAD1 HS2ST1 DHX30 LTBP4 PPP1R12A HS3ST3A1 TPM3 RAD51B JMJD1C NUP214 TYW1 LDHA ASPH DAPK1 FLNC ARHGAP18 GBE1 CAPZA2 SENP6
NOP58 ZNF609 CCND3 CRKL RBM39 SLC25A37 USP34 PPP2R2A RBMX AKIRIN1 SERPINB9 GNPDA1 UBR2 REEP3 STIP1 NUP155 SAMD4A GAB3 SRPK1 RHEB KDM6A CD2AP EPS15 CPSF7 NDUFS4
LARS2 DNAJC5 STRN3 RREB1 MARK3 UCK2 MYLIP RFC3 CSDE1 MYO18A SLC5A3 ECE1 LUZP1 YTHDF2 PICALM RAB8B LYRM4 EFTUD2 UBE2Q2 IGF2BP2 COMMD1 NME7 SERPINA2 KIDINS220 NMU
RRP36 NUP98 CRK NT5C3A ZSCAN5A RCC1 PHTF2 MYO18B SLC16A1 CDC14A TCP1 NLN ATP2A2 IRAK1 MBNL1 KLHL8 RBM28 CTCFL VCL PITPNB USP47 SLC27A4 PSMD8 DNAJC6 SFXN1
GART KIF13A SMYD3 SGMS1 DHRS3 PPIP5K2 HSPD1 P4HA1 FLNA BZW2 ABCF1 ZBTB11 ELOVL6 MPZL1 DLGAP3 DARS1 PNN ZNRF3 CHST11 ILF3 PAICS DIDO1 ACLY XRCC2 FNBP1
MEF2C TIMP1 OLA1 DNAJC16 LNPK EML4 MSI2 NAA50 BBX FAF1 LSM12 ZNF146 R3HDM1 EIF4G3 SCAND3 RICTOR TASOR2 BACH2 SEPTIN9 LRRFIP1 CPED1 TFRC PRKCA NUSAP1 POU2F1
CAB39 EIF2B3 UBE2G1 ZFC3H1 PLIN4 CBX1 RHCE SERINC5 KMT2A RRAS2 PIGU ERBIN ESF1 STIM1 GEMIN5 TOR1AIP2 SLC7A6 ELOVL5 SUPT3H RBFOX2 AKAP8 IMMT USP24 AFG3L2 UBR3
CMSS1 TIMM23 RBM10 SETD2 LARS1 HLCS ACTN4 FLNB SFPQ BCOR KLHDC10 TRIM44 DIAPH1 FDPS ARID4B SLC25A21 ATG13 HPCAL1 SEC11A MARCHF3 NAA15 SCAF8 ST3GAL2 ANKRD11 TBL1XR1
GPBP1 AGO2 CHD4 TPX2 MFN2 SMARCA4 ZNF121 HNRNPC ZMYND8 MAPK14 MECP2 KMT5A PDE7A ACSL4 CDC42BPA HDAC8 UPF3A BTBD7 CRPPA DDX56 RANBP2 CC2D1A AFF1 CHD3 CPEB3
CREB5 EIF3H NSD1 CEP85L CCDC12 SNRNP200 SUPT6H WDR44 TNPO2 SLC6A6 SETD5 TGFB1 CSNK2A2 ANKRD17 NDC1 NOL10 HSP90AB1 CPSF6 TGFBR3 WNK1 HNRNPR TRIM33 MYO3B SAMSN1 PAFAH1B1
KPNB1 UBTF TMEM116 HYCC2 SLC2A3 ABCA3 UQCRH GSTCD FUS CDC73 CALN1 EIF2AK3 HSP90B1 REPS1 CEP170 BAZ1A AK1 NFIA RHAG ARL15 RSRC1 TFCP2 PRRC2C ASPM KIF14
DDX39B BCAT1 INTS9 PRKAR1B SETX MKNK1 DYNC1LI2 MACF1 TRAPPC10 SMIM44 MTREX WAC RABEPK EHMT1 UBE2K FHIT RAI14 FAM222B MEIS2 SRRM2 VPS13B POFUT4 MBOAT7 MAPK1 SCN9A
RNF168 MYCBP2 PARK7 ATAD3B OSBPL3 KMT2C DENND5A PHACTR4 UBA6 TCOF1 ABCE1 HDAC1 ARID1A HOMER1 PUS7 MYO1D IGF2BP1 XPO7 CAMSAP1 PPA1 WDR47 DHX15 NGLY1 NKTR LIAS
ATRX LIN28B IPO7 NLK GABRG3 ZNF644 WDR45B GMDS TCF25 TAF1 NR6A1 RAB28 ABCC4 MACO1 SIL1 CDKAL1 TSLIG1 PA2G4 LARP4B ANP32B MAML2 IGF2BP3 ZC3H4 HNRNPU GAPVD1
HSP90AA1 ENPP3 AHCYL1 SLC25A2 CELF1 GRID1 GSPT1 MRPL1 SLC20A2 SF3B3 SOS1 MED15 PCSK7 PRNP GON4L GPATCH4 RERE CNKSR3 ACACA CARD11 ADGRB3 DCHS2 SMAD3 CUL3 HBS1L
TSC22D2 TNIK GGNBP2 SLC25A16 PRKD3 TRA2A RBM15 ANAPC1 NFATC3 OGDH GLMN SCAP PBRM1 ZMYM4 TRIT1 MRTFA SMARCC1 FAM171A1 SEMA3A UBE2L3 CRADD ASAP1 B3GALNT2 TAC4 DDX10
SIK3 PDSS2 FBXO28 TMEM131L SPTBN1 MBD5 AFMID ZC3H7B POT1 ATAD2 PRKAR2A TAF2 TPT1 RIC1 NVL MGA ICE1 GALNTL6 RBBP6 SNX25 USP32 MAN1A1 FAR1 PARVB BCL2L1
ETFA USP6NL SORCS1 BCCIP RCOR1 EIF4B TMEM230 SLC6A4 SSBP3 KPNA4 TMEM87A PTPRC TENT4B RCC2 RCL1 FAM13A EWSR1 ZFR SCD SART3 SORT1 DENND1A MED12 TRAF3 ZNF207
KATNA1 SH3GL3 MACROD1 TGOLN2 NMT1 SLC35D4 CNNM2 SMG6 ZFYVE9 USP15 RNF217 KIF2A KDM4C ALDH1A2 PPP1R10 JARID2 PSME4 ATAD5 TCERG1 MKI67 ADAR ZFAND3 DST MDN1 TTC27
GSE1 LPCAT3 HSPA8 SRRM1 RHOBTB3 RAI1 CHD7 RDX ESYT2 JUND RBM33 EIF3B LRPPRC ARHGAP6 TAOK3 CLASP1 DNAJC1 PPP4R3B ZNF496 RTF1 RIPOR3 PPP4R2 BRAF RUNX1
